Gene set: BMS-270394
Species: Homo sapiens
Database: Enrichr library LINCS L1000 Chem Pert Consensus Sigs
Set type: genes differentially expressed after treatment with a drug or compound
Resource: https://maayanlab.cloud/sigcom-lincs/#/Download

Up-regulated or higher (246):
ADO, SFRP1, CX3CR1, GPRC5B, RBM47, REEP5, KLHL41, G3BP1, COL5A2, ANXA10, IFIT1, RIPK4, ARL6IP1, TYRP1, LY6E, HILPDA, MEA1, FOLR1, ACP6, ANXA5, NTRK2, TFAP2C, MXI1, CKM, ACTA1,
DDX3Y, E2F2, ERBB4, COXFA4L2, CCNF, EPHX1, PEA15, MYL1, NRP1, MYOT, LOX, NQO1, TNNT1, CD99, TACSTD2, PITX2, NID2, MB, TRIM16, PGAM1, ASPH, PRKCH, PTP4A3, DHCR7, RPS4Y1,
ADGRG1, GOLGA8A, MAP4K4, EGLN1, MBP, PLOD2, TAGLN2, EFHD1, LMNB1, SDC4, MRPS16, CHST7, STAP2, TNS3, EGR2, GATA3, VDAC1, ANXA6, SLC1A1, HMGA2, ANO1, TGFB1, PGK1, KDM5D, TNNI1,
PPARG, RAB25, TNFRSF1A, IFI44, DCBLD2, HK2, PIK3R1, PLIN3, NKX3-1, NRN1, MLANA, TSPAN4, MSMO1, BCAT1, DSP, GOLT1B, HACD1, TM4SF1, RSAD2, TECR, STAT3, ZNF274, GRP, ENO2, RAB38,
KCNN4, DIO2, CD200, SEMA3C, S100A7, HLA-B, PDIA3, ALCAM, CPB1, HSD17B2, SLC47A1, HAS2, MLLT11, IFI6, PHACTR1, APOBEC3B, KRT8, PUF60, INAVA, TREM1, GPAA1, FST, FABP4, BST2, AGPAT2,
SLC2A3, AMIGO2, YWHAZ, PFKP, KLF6, MYBPC1, EIF1AY, PADI2, CSRP3, MALL, EIF5A, ADAM12, TPI1, FOXG1, FLNB, FNDC3B, TMED9, ALDOA, GPI, RAD23B, TANK, PIP, SRPX, EEF1D, F13A1,
MAGEA3, RRAGD, CA3, P4HA1, PAK1, INSIG2, TNNI2, IARS2, HMOX1, AMDHD2, TMEM38B, CRYBG1, LRRC17, GANAB, KRT14, AK4, CCL8, IFIH1, AKR1B10, BHLHE41, SPIN1, RNF128, LSP1, PFN2, MAGEA6,
NRBF2, APOBEC3G, VTCN1, GNAS, TNFSF4, SLC7A11, SMCO4, HPGD, GCLM, OPN3, JUN, IFI44L, SERPINH1, CAPN3, GSDME, KMO, VEGFC, UBE2E3, ADM, PSAP, PRDX1, FAM162A, MKI67, DNAJC22, CEACAM1,
NR1H2, SCD, IL1RN, RCAN1, HMG20B, STC2, GPX3, AFP, MYH2, UGP2, CAPZB, ENO3, FABP7, PLPP2, RAP2A, TNNC1, NRGN, YWHAE, PKM, TPD52, EGR1, ENO1, PTN, OXTR, CHEK1,
MYL2, COL10A1, MYH7, CSTB, OASL, MEF2C, CNPY3, SCGB1D2, FCER2, CNBP, TUBB, CLIC3, MYBPC2, OAS2, MAPK13, DPYSL3, TPM3, USP9Y, YIPF5, SCGB2A2, ECM1

Down-regulated or lower (249):
ABAT, ABCA3, ADAM28, ADAMDEC1, ADGRG6, ADGRL2, ADIRF, AGT, AHNAK2, AHSP, ALDH1A1, ALDH1A3, ALOX5, AMT, ARHGEF10, ARHGEF40, ARNT2, ASAP2, ASRGL1, ASS1, ATP1B2, BASP1, BDH2, BEX1, BTBD3,
C2CD2, C3, C4BPA, C7, CACNA2D2, CCDC86, CCDC92, CCL19, CD14, CD40, CEMIP, CFB, CFTR, CHGB, CHN2, CHRDL1, CHST2, COBL, COL16A1, COL9A3, CRY1, CRYM, CSTA, CTSK, CUX1,
CXCL1, CXCL13, CXCL8, CXCR4, CYFIP2, CYP3A5, DCN, DDX39A, DIXDC1, DLC1, DLD, DMBT1, DNAJC12, DNAJC6, DOCK9, DUSP4, DUSP6, EFHC1, EIF1AX, ENTPD4, EPHA3, EPHB2, F3, FAM107A, FBXL7,
FLRT3, GADD45A, GALC, GNAQ, GPA33, GRB7, GREM1, GRIA2, GSE1, GTPBP8, HBD, HCLS1, HLA-DMB, HNRNPA1, HOXB2, HSD17B6, ID1, IFI27, IFT57, IFT81, IRS2, ITGA6, JAK1, KANK2, KCND3,
KCNH2, KCTD12, KDM7A, KIF1A, KLF9, KLRB1, LAMA4, LAMP5, LCN2, LRRC59, LSS, LTA4H, LXN, LYZ, MAMLD1, MAP7, MAPKAPK2, MEIS1, MEOX2, METAP2, MFAP4, MFAP5, MGLL, MGP, MID1,
MLXIP, MSMB, MT1E, MT1M, MTUS1, NEFH, NEFM, NINL, NLGN4X, NNMT, NPAS2, NR2F2, NR4A2, NSG2, NUDT11, NUP85, OSBPL3, PAN2, PARD6A, PBK, PCCA, PCCB, PCP4, PCSK1, PDE4D,
PDZD8, PELI1, PGC, PHACTR2, PITPNC1, PLA2G2A, PLSCR4, PNMA8A, POLR1D, POLR3B, PPM1H, PPP1CC, PPP3CA, PRKACB, PRKAR2B, PRUNE2, PSAT1, PTGDS, PTGIS, PTPRD, PTPRN2, PUDP, RAPGEF5, RARRES1, RARRES2,
RBP1, RCAN2, REG1A, REG3A, RGCC, RGS2, ROBO1, RPIA, RPS6KA2, RTN1, S100A9, SCG2, SELENBP1, SERPINA1, SERPINF1, SIK1, SLC12A2, SLC19A2, SLC24A3, SLC26A2, SLC38A1, SLC39A8, SLC44A4, SLC4A1, SMC1A,
SNAP25, SOD2, SPOCK2, SPON1, SPRY4, SRGN, SST, STK17A, STMN2, STOM, STS, SV2C, SYT1, TAGLN3, TCIM, TERF2IP, TFF1, TGM2, THBS1, TMEM100, TMEM176B, TMEM231, TMEM35A, TMEM47, TMT1A,
TOB1, TPCN1, TPPP3, TRAF5, TRAPPC3, TRIM8, TSPYL4, TSPYL5, TST, TXNDC9, TYROBP, UTP18, VPS13C, WDR19, XK, XYLT1, ZBTB20, ZDHHC11, ZDHHC14, ZDHHC17, ZIC1, ZNF185, ZNF423, ZNF652
